Trypanosoma Cruzi Modulation Strains GSE132132 2
Mus musculus, Enrichr library RNAseq Automatic GEO Signatures Mouse

Study: GSE132132
Set type: genes differentially expressed between conditions of a GEO RNA-seq study

Up-regulated or higher (250):
Rangap1, Nol6, Parm1, Pum1, Rps6ka1, Abtb2, Elavl1, Itga5, Sort1, Pnpla2, Adamtsl4, Zfp574, Osbp, Atn1, Mpeg1, Ywhag, Fbrs, Snx19, Upf1, Synpo2l, Klf13, Mboat7, Ptprm, Parp4, Ccn2,
Pitpnm2, Prex1, Adcy9, Nup98, Ulk1, Gbf1, Ppp1r10, Pdcd6ip, Sel1l, Bahd1, Cspg4, Slc25a22, Epas1, Rnf44, Plxnb2, Sorl1, Znrf1, Cluh, Clec16a, Scn4a, Arid1a, Scn5a, Insr, Svep1, Frem2,
Vps18, Smarca4, Per1, Brd4, Slc3a2, Ncstn, Actn1, Vars2, Sec16a, Zyx, 1110002E22Rik, Fbrsl1, Tbc1d4, P2ry2, Bcl6, Gaa, Ier5, Ankrd52, Rere, Spata2, Carm1, Prrc2b, Lrp1, Safb, Atg9a,
Slc11a1, Irgq, Furin, Cand1, Jun, Sf1, Slc45a4, Pogz, Syvn1, Ank2, Adamts1, Rin3, Lmf2, Otud1, Ppard, Palld, AI464131, Creb3l2, Lpp, Slc29a3, Ube3b, Ddr1, Slc12a7, Adgrg1, Usp10,
Gys1, Gtpbp1, Stat3, Mast2, Mapk1ip1l, Wdr81, Styxl2, Dusp8, Htt, Igf1r, Prr12, Rrbp1, Rreb1, Aff1, Caskin2, Rai1, Ski, Tsc22d2, Tob2, Phactr4, Susd6, Chad, Pcbp1, Col4a5, Cherp,
Myo1g, Sf3a1, Tmppe, Bltp3a, Rnpep, Efhd2, Mrtfa, Aldh4a1, Hdac4, Eif4g3, Gns, Tesk1, Zfp865, Hcfc1, Hk1, Nfkb2, Sun2, Phlda1, Irf2bp2, Tead1, Dusp7, Csf2rb, Esyt1, Fn1, Grn,
Tbx3, Sipa1l2, Prpf8, Atg2a, Wfs1, Lrp10, Abcg1, Dkk3, Anpep, Crtc3, Sema7a, Gatad2b, Slc41a1, Tmem131, Ldb3, Fry, Slc12a4, Grina, Rnpepl1, Plpp3, Slc9a1, Plin4, Septin9, Mepce, Sbk1,
Ubqln2, Epn3, Ints1, Laptm5, Midn, Psap, Nav2, Mtor, Nfix, Rusc2, Ncdn, Slc44a2, Prrc2a, Lpin1, Bag3, Zmiz2, Cand2, Mmp15, Casz1, Tnfrsf1b, Man2b1, Flna, Rptor, Ahdc1, Trim28,
Irf2bpl, Acacb, Nedd4l, Dock8, Raph1, Pik3r5, Tle3, Arhgef17, Flnc, Zmiz1, Dnajc16, Gtf3c1, Npc1, Camta2, Tmem94, Fndc1, Neo1, Eif4g1, Foxo3, Zcchc14, Iqsec1, Usp2, Plxna1, Ubr4, Mylk,
Notch2, Usp19, Sphk2, Ctss, Rtn4, Glg1, Kcnb1, Tacc2, Prkcd, Vcl, Wbp2, Atxn2, Psmd3, Dag1, Megf8, Hk2, Shroom3, Mef2d, Cdk13, Larp1, Xirp1, Slc38a2, Bcor, Ttyh3, Plcg2

Down-regulated or lower (250):
1810009A15Rik, Abcb1b, Abracl, Acot13, Acyp2, Aimp1, Anapc13, Asb5, Asnsd1, Atp5if1, Atp5mc1, Atp5mf, Atp5mg, Atp5mj, Atp5mk, Atp5po, Atp6v1g1, Bbip1, Btf3, Bud31, C1d, C1qtnf7, Ca8, Ccl21a, Cebpzos,
Cep20, Cetn3, Chchd1, Chchd3, Chmp3, Chmp5, Ciao2a, Commd1, Cops4, Cops9, Cox16, Cox17, Cox6b1, Cox6c, Cox7b, Cox7c, Coxfa4, Crbn, Crip1, Cytl1, Dbi, Dhrs7c, Dnajc15, Dnajc19, Dnttip2,
Dph3, Dpy30, Dynlrb1, Dynlt3, Eci2, Eef1akmt1, Eif1ax, Eif3e, Eloc, Fundc2, Fuom, Glrx3, Gm10053, Gm10177, Gm10243, Gm10275, Gm12191, Gm14295, Gm14305, Gm14326, Gm15500, Gm15772, Gm6565, Gm7536, Gmnn,
Gng11, Gpx4, Gsta4, Gstk1, Gstm5, Gtf3c6, Hint3, Iftap, Immp1l, Itgb1bp1, Kdg4, Kiz, Klhl4, Lamtor2, Lamtor5, Lrrc39, Lsmem1, Lyrm2, Mcee, Mea1, Mettl23, Micos10, Micos13, Mlf1, Mospd1,
Mpc1, Mrpl11, Mrpl13, Mrpl22, Mrpl30, Mrpl33, Mrpl41, Mrpl50, Mrps21, Mrps22, Mrps33, mt-Atp8, mt-Nd2, mt-Nd4l, mt-Nd5, Mterf2, Mtln, Myoz2, Naa38, Ndufa13, Ndufa2, Ndufb4, Ndufb4c, Ndufs4, Ndufv3,
Nenf, Nop10, Nsa2, Nsmce1, Ntan1, Ost4, Pdcd10, Pdcd5, Pet100, Pf4, Pfdn1, Pfdn5, Pin4, Polr2k, Prdx3, Prxl2c, Rarres2, Rbis, Rmdn1, Rnase4, Rpl10a, Rpl11, Rpl13, Rpl13a, Rpl14,
Rpl15, Rpl15-ps3, Rpl17, Rpl18a, Rpl21, Rpl23a, Rpl24, Rpl27-ps3, Rpl27a, Rpl30, Rpl31, Rpl32, Rpl34, Rpl35, Rpl35a, Rpl35a-ps2, Rpl35a-ps3, Rpl35a-ps4, Rpl35a-ps6, Rpl36, Rpl36al, Rpl36a, Rpl37, Rpl37a, Rpl39, Rpl7,
Rpl9, Rps10, Rps12, Rps12-ps3, Rps13, Rps14, Rps15, Rps15a, Rps16, Rps18, Rps19, Rps20, Rps21, Rps23, Rps23-ps1, Rps24, Rps25, Rps26, Rps27, Rps27a, Rps27l, Rps28, Rps29, Rps3, Rps3a1,
Rps3a2, Rps4x, Rps7, Rps7-ps3, Rps8, Rpsa, Rtraf, Rwdd1, S100a1, S100a10, Sarnp, Scgb1c1, Sec61g, Selenof, Sem1, Sf3b6, Sln, Smim26, Snapc5, Snrpd3, Snrpe, Srp14, Srp9, Ssbp1, Strit1,
Sumo1, Swi5, Tefm, Timm21, Timm8a1, Timm8b, Tm4sf1, Tmem126b, Tmem242, Tmem256, Tomm7, Trdn, Uba52, Uchl3, Uqcc2, Uqcr10, Uqcrb, Uqcrh, Use1, Vamp7, Vps29, Yae1d1, Zfp386, Zfp931
